Organism: Homo sapiens
Source: PTMsigDB
Category: sites that change under a drug in P100 assays

Proteins with sites that go up (3):
- DDX54 (DEAD-box helicase 54): S75 up
- NUP214 (nucleoporin 214): S1023 up
- RNF169 (ring finger protein 169): S403 up

Proteins with sites that go down (4):
- RPS6KA3 (ribosomal protein S6 kinase A3): S369 down
- KIAA0930 (KIAA0930): S304 down
- PRRC2C (proline rich coiled-coil 2C): S1544 down
- JUND (JunD proto-oncogene, AP-1 transcription factor subunit): S100 down

Signature: IPI145
